Organism: Homo sapiens
Source: Enrichr library LINCS L1000 Chem Pert
Set type: genes differentially expressed after treatment with a drug or compound
Resource: https://clue.io/

Up-regulated or higher (40):
- KDM4A (lysine demethylase 4A)
- CHML (CHM like Rab escort protein)
- DUSP6 (dual specificity phosphatase 6)
- IDUA (alpha-L-iduronidase)
- NOS3 (nitric oxide synthase 3)
- CPA2 (carboxypeptidase A2)
- EXT1 (exostosin glycosyltransferase 1)
- DBI (diazepam binding inhibitor, acyl-CoA binding protein)
- ADH5 (alcohol dehydrogenase 5 (class III), chi polypeptide)
- ZFAND5 (zinc finger AN1-type containing 5)
- ABHD6 (abhydrolase domain containing 6, acylglycerol lipase)
- NRXN2 (neurexin 2)
- PRPF4 (pre-mRNA splicing tri-snRNP complex factor PRPF4)
- CCNC (cyclin C)
- WFDC8 (WAP four-disulfide core domain 8)
- CLIP1 (CAP-Gly domain containing linker protein 1)
- ZRSR2 (zinc finger CCCH-type, RNA binding motif and serine/arginine rich 2)
- DYNC1LI2 (dynein cytoplasmic 1 light intermediate chain 2)
- SYNRG (synergin gamma)
- ARID4B (AT-rich interaction domain 4B)
- DNMT1 (DNA methyltransferase 1)
- L1CAM (L1 cell adhesion molecule)
- HAVCR1 (hepatitis A virus cellular receptor 1)
- PAX4 (paired box 4)
- DUOX2 (dual oxidase 2)
- IFT81 (intraflagellar transport 81)
- CPD (carboxypeptidase D)
- DDX4 (DEAD-box helicase 4)
- DTNA (dystrobrevin alpha)
- NEU2 (neuraminidase 2)
- CCND2 (cyclin D2)
- AP1S1 (adaptor related protein complex 1 subunit sigma 1)
- PLCE1 (phospholipase C epsilon 1)
- GINS3 (GINS complex subunit 3)
- CYP1A2 (cytochrome P450 family 1 subfamily A member 2)
- IL16 (interleukin 16)
- CPA1 (carboxypeptidase A1)
- ZNF93 (zinc finger protein 93)
- COX7C (cytochrome c oxidase subunit 7C)
- RPA1 (replication protein A1)

Down-regulated or lower (11):
ANXA11, ARHGAP25, CCHCR1, CCL18, DDX19A, DEPDC5, EHMT1, GFI1B, PSME2, SATB1, ZNF586

Gene list: CPC014 PC3 24H-BRD-K31484631-10.0
